Organism: Homo sapiens
Source: Enrichr library LINCS L1000 Chem Pert
Set type: genes differentially expressed after treatment with a drug or compound
Resource: https://clue.io/

Up-regulated or higher (60):
MLEC PTK2B NPAT ANP32A CGREF1 CCDC69 LOXL2 DENR AAGAB CCHCR1 LOC145678 ESR1 CAPN10 APOA1 APOE ZNF329 SIGLEC8 INF2 CCL5 ATP6V0E1 CCND2 IGF1R CAPG COA1 HIGD1B
FZD1 PDGFRA ASB4 DPF2 CXCL5 HK1 DIMT1 ENDOU ALOX5AP CCT6A GYS1 PTMA ATP2C1 TEX10 COMMD4 CLEC4A HTR5A MTERF3 IKBKB DHX38 NOS3 COL1A1 SATB1 HIGD2A ATF4
PLEKHH3 IFI44L EDA KCNMA1 ABR TCP11L1 KAZN PTN SPICE1 CTSB

Down-regulated or lower (34):
- ADH5 (alcohol dehydrogenase 5 (class III), chi polypeptide)
- ADRB1 (adrenoceptor beta 1)
- BMP1 (bone morphogenetic protein 1)
- BTBD7 (BTB domain containing 7)
- CCNF (cyclin F)
- CDKN1A (cyclin dependent kinase inhibitor 1A)
- CLINT1 (clathrin interactor 1)
- COBLL1 (cordon-bleu WH2 repeat protein like 1)
- CREBBP (CREB binding lysine acetyltransferase)
- CSRNP2 (cysteine and serine rich nuclear protein 2)
- CSRP2 (cysteine and glycine rich protein 2)
- DHRS2 (dehydrogenase/reductase 2)
- DICER1 (dicer 1, ribonuclease III)
- DNPH1 (2'-deoxynucleoside 5'-phosphate N-hydrolase 1)
- DPP6 (dipeptidyl peptidase like 6)
- DPY19L2P2 (DPY19L2 pseudogene 2)
- EED (embryonic ectoderm development)
- FKBP4 (FKBP prolyl isomerase 4)
- FKBP8 (FKBP prolyl isomerase 8)
- GFRA2 (GDNF family receptor alpha 2)
- GPR88 (G protein-coupled receptor 88)
- GPRC5B (G protein-coupled receptor class C group 5 member B)
- GRIN2C (glutamate ionotropic receptor NMDA type subunit 2C)
- HSPH1 (heat shock protein family H (Hsp110) member 1)
- IGHM (immunoglobulin heavy constant mu)
- KNOP1 (lysine rich nucleolar protein 1)
- LPGAT1 (lysophosphatidylglycerol acyltransferase 1)
- MELK (maternal embryonic leucine zipper kinase)
- MRPL19 (mitochondrial ribosomal protein L19)
- NTRK2 (neurotrophic receptor tyrosine kinase 2)
- SCP2 (sterol carrier protein 2)
- SESN1 (sestrin 1)
- TENT4A (terminal nucleotidyltransferase 4A)
- ZNF91 (zinc finger protein 91)

Set: CPC014 PC3 6H-s1266-10.0
